Organism: Rattus norvegicus
Source: Enrichr library DrugMatrix
Set type: genes differentially expressed in rat or human cells and tissues after a compound
Resource: https://ntp.niehs.nih.gov/drugmatrix/

Up-regulated or higher (276):
Abcb11 Abcc2 Abhd2 Acaa2 Acsl3 Acta1 Acta2 Adm Adora2b Adss2 Anxa5 Aox1 Apoa5 Apoc1 Arfgap3 Arhgef12 Arl8a Arl8b Armc10 Tat Atf3 Atp5f1a Atp6ap2 Atp6v1c1 Atp6v1f
Atp6v1h B4galt1 Bag2 Banf1 Bckdhb Bhlhe40 Bmp1 Btg2 Btg3 C1qbp Ca2 Ccn2 Ccnl1 Cdh1 Cdkn1a Cdr2 Cib1 Cipc Clk3 Clta Commd8 Comt Csde1 Ctsl Cxcl10
Cxcl16 Cyb5a Cycs Cyp1a2 Cyp2c6 Cyp2e1 Cyp3a18 Cyp3a23-3a1 Dclre1a Ddi2 Ddx27 Dennd5a Dio3 Dnttip2 Dohh Dot1l Dsp Dstn Dync1i2 Dynll2 Egln1 Eif2s2 Eif4ebp1 Emc3 Enc1
Epcam Ephx1 Ethe1 Ets2 Ewsr1 Fabp1 Fabp7 Fam107b Fat1 Fermt2 Fetub Fhl2 Fip1l1 Fkbp1a Fosl1 Furin G0s2 Gadd45a Gar1 Gclm Gdf15 Gem Gldc Glmp Gnai1
Gnmt Golga4 Gpnmb Gpx3 Gstp1 Gtpbp2 Guk1 Havcr1 Hbs1l Hip1r Hmgn1 Hmox1 Hprt1 Hrg Hspb8 Hspe1 Id2 Ifrd1 Immt Impact Inpp5b Ipo4 Isca2 Isg20l1 Itgav
Itih3 Itih4 Jade1 Jun Junb Kansl2 Khk Klf4 Klf6 Kpna3 Lamp1 Lamtor3 Larp4b Lcn2 Lgals3 Litaf LOC100912041 LOC103690178 Lrrfip2 Lsm14a Lurap1l Map2k1 Mapk6 Mast4 Mat1a
Mat2b Mbd3 Mef2a Mgat4b Mrpl32 Mrps18b Mthfd2 Myc Myh9 Ndel1 Ndrg1 Nlgn2 Nob1 Nop58 Nploc4 Npm1 Nrg1 Nup153 Nupr1 Osbp Oser1 Palm2akap2 Paox Pawr Pcbp1
Pck1 Pdcd2 Pdcl3 Pdk4 Pdlim1 Pdlim5 Pelo Pgk1 Picalm Pim1 Plat Plin3 Plk2 Pmpca Pnrc1 Polr2c Ppif Ppp1r15a Ppp1r3c Ppp2ca Prdx1 Prmt2ip Prpf39 Psat1 Psma5
Psmb7 Psmc2 Psmc4 Puf60 Pum3 Pvr Rab21 Rab5a Rabep1 Rad23b Rbm3 Retreg1 RGD1561181 RGD1565157 Rnf2 Rnh1 Rnps1 Rpl10 Rpl10a Rpl12 Rpl39 Rps11 Rps6 Rsad2 Rybp
Sc5d Shb Skap2 Slc20a1 Slc22a1 Slc25a33 Slc2a1 Slc38a2 Sltm Smim14 Spsb1 Sptbn1 Srsf11 Stbd1 Stk10 Tars1 Tbca Tceal9 Tgif1 Thada Timcc Tln1 Tmem11 Tnfrsf12a Tollip
Tpm4 Tprg1l Tpt1 Tsc22d2 Uba2 Ubald1 Ube2b Ube2j1 Ugcg Ugp2 Urgcp Use1 Usp14 Usp33 Vegfa Wbp2 Wdfy1 Wdr1 Yae1 Zeb1 Zfp280d Zfp330 Zfp36 Zfp36l1 Zfp36l2
Zwint

Down-regulated or lower (324):
A2m, Adora3, Adprs, Adtrp, Agrn, Akr7a3, Akt1, Alad, Alb, Alcam, Alg5, Ammecr1l, Anapc11, Anapc5, Ankrd13c, Anp32a, Ap3m1, Apcs, Apoa1, Apoa2, Apoe, Arf4, Arf5, Arl2bp, Arpc1a,
Atp5f1c, Atp5f1d, Atp5mc3, Babam1, Babam2, Bcap31, Bri3, Bud31, Bzw1, C13h1orf115, C18h18orf32, C1h19orf12, C2, C4bpa, C9, Ca3, Cacybp, Calm2, Calm3, Canx, Carhsp1, Cavin3, Ccl2, Cd1d1, Cd276,
Cd63, Cd74, Cdipt, Cdv3l1, Cfl1, Churc1, Cideb, Cisd3, Cldn3, Clu, Cmpk1, Cnn2, Cnn3, Cnot9, Coa5, Commd5, Cope, Copg1, Copz1, Cp, Creg1, Creld2, Ctsf, Cul3, Cxcl11,
Cxcl9, Cyp26b1, Dctn5, Derl1, Dnajc15, Dnajc3, Dnase2b, Dnpep, Dram2, Dusp3, Dync1li2, Dynll1, Ebpl, Eef1b2, Efr3a, Ehd1, Ei24, Eif3h, Eif5, Esd, Etnk1, Exosc4, Fbxo9, Fbxw5, Fh,
Fkbp11, G3bp2, Gc, Gda, Gdi2, Gfer, Glod5, Glul, Gphra, Grhpr, Gsr, Gstm1, Gsta3, Hacd2, Hcfc1r1, Hikeshi, Hnrnpa1, Hnrnpk, Hnrnpm, Hp, Hsbp1, Hspa5, Hspa8, Il1rap, Ilk, Inhbe,
Irf2bpl, Irf7, Itm2c, Itpa, Jagn1, Jkamp, Kcna2, Kdelr1, Pnp, Lamp2, Ldha, Lias, Lman1, LOC100125365, LOC100910973, Ltap1, Lyplal1, Magt1, Mal2, Med1, Mfge8, Mgat3, Mgmt, Mgst1, Micos10,
Mif, Minpp1, Mogs, Mpnd, Mrpl10, Mrpl17, Mrpl18, Mrpl28, Mrpl30, Mrpl41, Mrpl9, Mrps12, Mrps23, Mrps30, Mrps35, Msmo1, Mtarc2, Mxd4, Myadm, Ndufa3, Ndufa5, Ndufb7, Ndufs7, Nedd8, Nfe2l2,
Ninj1, Nipsnap3a, Nit1, Nptxr, Nqo1, Nsdhl, Orm1, Osgin1, Ostf1, P4hb, Pabir1, Pacc1, Papola, Park7, Parp16, Pbld1, Pdcd6ip, Pecr, Perp, Pgap2, Pgls, Pgrmc1, Phb2, Pigr, Plbd2,
Pold4, Ppp2cb, Prdx4, Prelid1, Psma4, Psma6, Psmb10, Psmb9, Psmd6, Psme1, Psme2, Ptgr1, Ptpn11, Pts, Pygo2, Rab11b, Rab5if, Rack1, Rarres2, Rbbp7, Rbpms2, Rexo2, RGD1564906, Rhoa, Rhoc,
Rnaset2, Rnf10, Rnls, Rpl23, Rpl29, Rpl32, Rpl6, Rps15, Rps19, Rps20, Rps8, Rraga, Rtl8a, S100a16, Sae1, Sdf2l1, Sdhb, Sec11a, Sec22b, Selenbp1, Selenof, Selenow, Sephs1, Septin2, Serp1,
Serpina10, Serpina3m, Serpina3n, Serpinb9, Serping1, Sertad1, Sf3b2, Sigmar1, Slc31a2, Slc39a4, Slc40a1, Smad5, Smpd1, Snw1, Snx3, Sod1, Sox4, Spcs3, Srsf5, Ssna1, Suclg1, Swi5, Tagln2, Tardbp, Tcp1,
Tfam, Tgoln2, Timm13, Timm23, Timm8a1, Tm4sf4, Tmbim6, Tmed10, Tmed2, Tmed9, Tmem134, Tmem147, Tmem14c, Tmem176a, Tmem205, Tmem223, Tmem254, Tmem50a, Tmt1a, Tomm22, Trak2, Trap1, Trappc1, Tsc22d1, Tsen34,
Tspan3, Tspan31, Ttc13, Ttn, Tubb4b, Tubb5, Ube2g1, Ube2l6, Ubl3, Ubl4a, Ugdh, UGT1A6, Uqcc2, Uqcrh, Urah, Urod, Uso1, Vmp1, Vps25, Wdr13, Wsb2, Ywhah, Zfand6

Gene list: Marimastat-1000 uM in DMSO-Rat-Primary rat hepatocytes-0.67d
